# AM 630

Organism: Homo sapiens
Source: Harmonizome dataset DeepCoverMOA Drug Mechanisms of Action
Set type: drug perturbation
Association: gene-small molecule associations by differential expression of gene following small molecule perturbation
Measurement: protein expression by mass spectrometry

High expression (100):
PIP NR1D2 ABHD2 ATXN7L3 GCH1 PARP3 ATF3 TEN1 USP31 GAS2L1 LARP6 CYP24A1 FOSB PFKFB1 KMT2B CSNK1G2 AASDH TMUB2 RUNDC1 DFFB MT1X ZSWIM1 ZNF740 MT-ND4 BSDC1
ELK1 BRSK2 HSBP1 MT1L KSR2 IFT70B SMARCD3 ERICH1 MT1E DHRS1 PEX5 CDKN1A PICK1 FGF2 ZSCAN21 HSPBAP1 NRIP1 COQ8A SPIRE2 NCOA1 ZNF564 TP53 TEP1 MISP3 RNASE4
ABTB1 CALU CPE COL11A1 CEP128 MMP14 BLOC1S5 ZNF250 PLPP6 MBNL2 KRT222 ENTR1 ABAT CDK18 PAIP2 TBC1D13 FYRD1 CRTC1 BCL2L12 TRMT2B KCTD18 DOCK3 ABHD3 MALSU1 WDR19
RNPEPL1 ATG10 ARHGEF17 NEIL3 SGTB IRF2 PAQR7 C9orf72 CYB5A CCN3 GDF15 RCN2 PLEKHA6 CHPF2 KCNAB2 KIFC3 VSNL1 DCTN2 FUCA1 PMF1 FGGY CSTF2T NFKBIA MSX1 KLF3

Low expression (99):
DOCK11 TMEM59 FAR1 MYC RBL2 SMIM19 ANKRD16 ADGRE2 MSMO1 SESN2 LSM5 GALNT6 UPP1 TMEM14C PARL SLC7A2 ZMYM6 ZNF776 TRIB3 SLC15A4 CRIM1 VIM HMGCS1 KIAA1586 HOXA9
TRPT1 NAA38 MUS81 NR2C1 SLC19A2 ATL1 EFCAB14 TTBK2 HIF1A HIVEP2 CD81 SLC23A2 PLCD1 FGFR4 CLASP1 DONSON BBS1 SS18L1 GRAMD2B CREG1 PARPBP MPHOSPH9 RPL37 DNAH6 ID1
IGFBP3 RCHY1 CCPG1 ZNF557 DALRD3 TMEM259 DENND5A SLC45A4 IVNS1ABP CNTRL ZC3H12C GALNT4 QPCTL RAPGEF2 STC2 TCTN3 NECTIN2 RHOB MED12L GHITM SOCS2 UBE2J1 ACSL6 MDK PCSK9
SLC39A3 CADPS NIN NCBP2AS2 CDPF1 CENPP C8orf76 SDC4 FMNL3 ZNF57 PHF19 NXT1 BORCS6 ZFYVE28 NEB JRKL RRAGD IFRD1 BAIAP2 EEF1A1 CENPH BMP8A ADM IDI1

Link: https://pubchem.ncbi.nlm.nih.gov/compound/4302963
